CPC014 PHH 24H-hy-11068-10.0
Homo sapiens, Enrichr library LINCS L1000 Chem Pert

Set type: genes differentially expressed after treatment with a drug or compound
Resource: https://clue.io/

Up-regulated or higher (111):
ABCA4, ACAA2, ACAD8, ACSL5, ADAM18, AGK, ALDH3B1, ANXA2P2, APOOL, ARFRP1, ARID1A, ARID4B, ARL2BP, ARPC4, ASMT, ATG3, ATP6V0E1, BACE1, BBS10, BCL7A, BDH1, BEND5, BFSP2, BIN1, BRAP,
BTF3, BUB1, C6orf62, CAB39, CACNB1, CAMLG, CAND1, CAND2, CBFA2T2, CD40, CD47, CDC42BPA, CDH4, CENPM, CEP135, CHCHD7, CHUK, CIB2, COL16A1, CTDP1, CTDSP1, DHX29, DKC1, DNAJA2, DPY19L2P2,
DSC3, DYNLL1, EED, EPHA7, ERBIN, FAM234B, FAS, FCGR2C, FCHSD2, FKBP4, FZD1, GADD45A, GAPDH, GNAT1, GPC4, GRM8, GSK3A, HFE, HMBS, HSPA8, HTT, HYOU1, IER3IP1, IFNA2, IGF1R,
ITFG2, ITGB5, KIF25, KIF2A, KNOP1, LPAR2, MARCKS, MCOLN1, MELK, MTA2, NCOA3, NFIB, NFX1, NIT1, NPBWR2, NPC1, OGFOD3, PIK3CA, PPAN, PPARD, PRDX3, RAB3GAP2, RASA1, RBM6, RRP12,
SERPINE1, SLC66A2, SLC6A12, SMAD3, SPAG7, WDR26, WIPF2, ZNF787, ZNHIT3, ZSCAN12, ZYX

Down-regulated or lower (93):
CFH, CLEC1B, KDR, SIGLEC8, NPAS2, IFT81, RNF34, AGTR2, TANC2, TAF6, CNNM3, PPP1R14B, ADCYAP1, LHFPL6, CYP1A2, DPM2, NRIP1, ZNF329, COLGALT2, CRIPT, PKLR, ADGRE5, CAPN1, ALDOA, ZNF821,
EAF2, GRB7, CAPRIN1, DOK4, PLXDC1, ATP2B2, PPP1R17, NALF2, KIAA0509, KCND3, ITGB4, CAPN9, PLEKHH3, BLTP1, MRPL15, ALDH4A1, DEFB1, AGO2, ALDH9A1, ATP5F1D, CAV2, C1orf56, LOC100508797, TAF7L, CD27,
ITCH, STK17A, DBP, NASP, PRDX6, BDH2, AKR1C3, SYNRG, P2RY13, ATXN1, JPT2, CNOT6, CEP170, CLU, IL6ST, CYP3A43, NAXD, ENSA, LHCGR, UTP25, SPINK2, RASGRP2, GPR161, INVS, TALDO1,
SPICE1, APOE, TUBB6, MACROH2A1, TLE1, FERMT2, BEX4, CFLAR, OR1D2, APOBEC3A, PTPRO, CD84, ANKRA2, PTMA, AOX1, ISYNA1, TMEM109, CACNA1I
